Gene set: GSE80537_3_v_2_adhfe1_human
Species: Homo sapiens
Database: Harmonizome dataset RummaGEO Gene Perturbation Signatures
Description: cell line mcf7 breast cancer cells untreated vs cell line mcf12a mammary epithelial cells adhfe1 overexpression (RummaGEO, )
Study: GSE80537
Link: https://rummageo.com/term-search?q=GSE80537
Set type: gene perturbation
Association: gene-gene perturbation associations by differential expression of genes across RNA-seq samples from NCBI GEO
Measurement: gene expression by RNA-seq

Increased expression (530):
ABCC2, ABLIM1, ABRAXAS1, ACAA2, ACSF3, ACTN4, ADAT2, ADHFE1, ADIRF, AHNAK, AHNAK2, AKAP1, AKR1C3, ALCAM, ALDH3A2, ALKBH5, ANGPTL7, ANK1, ANKRD26, ANKRD65, ANPEP, ANXA1, ANXA8L1, AP2B1, AP3D1,
APOC2, AQP3, ARHGAP22, ARHGDIA, ARL4D, ASAP3, ASPH, ATG5, ATL3, ATP1B3, ATP23, ATP2A2, ATP2C1, ATP5F1B, ATP5F1D, ATP6V1B1, ATXN2L, B3GALNT2, B4GALT1, B4GALT4, BAG6, BBS7, BCL3, BLNK, BLVRA,
BMP1, BORCS8-MEF2B, BRD2, BTG1, C1D, C1S, C3, C9orf72, CALD1, CANX, CAPN2, CAPRIN1, CASKIN2, CAV1, CAV2, CAVIN1, CAVIN2, CCDC174, CCDC57, CCDC71, CCDC91, CCNH, CD109, CD44, CD59,
CD86, CDA, CDPF1, CEBPD, CENATAC, CEP112, CEP15, CHRNB1, CHST11, CITED2, CLCN2, CLCN3, CLDN1, CLDND1, CLMP, CNDP2, CNKSR1, CNKSR3, CNN2, CNTNAP1, COL17A1, CORO1C, CPEB4, CPSF7, CPVL,
CRISPLD2, CROCC, CRYBG1, CRYBG2, CS, CTR9, CTSC, CYGB, CYP4F3, CYSRT1, DCAF1, DCTD, DECR1, DEDD, DENND2A, DHDDS, DHRS3, DHRS9, DIAPH1, DLL1, DNMT1, DPYSL2, DSG3, DSPP, DST,
DUS1L, DUSP12, DZIP1, ECI1, EEF2, EFEMP1, EGFR, EHD2, EIF3K, ELAC2, ELAVL2, EPG5, EPHA2, EPN2, ERRFI1, ETAA1, ETS1, EZR, FAM184A, FAM25G, FASN, FBLN1, FBXO2, FBXO32, FBXO5,
FGR, FKBP5, FLRT2, FMNL3, FOXN1, FOXO3B, FOXQ1, FRS2, FSTL3, FXYD5, FZD6, GABARAPL1, GAL3ST4, GALK1, GALNT11, GALNT18, GAREM1, GATAD1, GJB5, GLB1L2, GLMP, GLRX5, GLUL, GOLT1A, GPAM,
GPATCH11, GPBP1, GPR161, GPX1, GRID1, GRINA, GSTP1, H2AZ2, HACE1, HADHA, HADHB, HAP1, HDGFL2, HERC1, HES2, HMGN4, HOXA6, HS1BP3, HSD17B12, HSF1, HSP90AB1, HSPG2, HTRA2, ID3, IFFO2,
IFNGR1, IFNLR1, IFRD1, IFRD2, IGF2BP3, IGF2R, IKZF3, IL1RN, ILF3, ILK, INTS8, IRX3, ITGA10, ITGA3, ITGB1, ITGB4, IVNS1ABP, KANK1, KAT2B, KCTD1, KIAA1191, KIAA2013, KIF13A, KLHL21, KLHL36,
KRT10, KRT14, KRT15, KRT4, KRT5, KRT6A, KRT7, KSR1, LAMB1, LAMP1, LCA5, LCN2, LDHD, LDLR, LINC02762, LMNB2, LOX, LRPPRC, LTBP4, LTBR, LTV1, LUC7L3, LUZP1, MAP2K7, MAP3K7CL,
MAPK8IP3, MARCKS, MBD1, MBD4, MBD6, MBLAC2, MCM4, MCUR1, MDN1, MED7, MEF2D, METTL17, MEX3C, MFN2, MIDN, MINK1, MLLT10, MLXIP, MMP14, MNMIP1, MOAP1, MPV17L2, MRPL10, MRPL13, MRPL35,
MSH2, MSI2, MSN, MT1X, MT2A, MTFR2, MVP, MXRA7, MYADM, MYC, MYO18A, NCAPG, NDFIP2, NDRG1, NDST1, NECTIN1, NEDD4L, NEK2, NFE2L1, NFRKB, NHLRC2, NIPAL3, NIPSNAP2, NKPD1, NOC3L,
NOLC1, NOP2, NOTCH1, NPC1, NPIPB5, NPLOC4, NR2F6, NUFIP2, OR10H1, OR1M1, OR7C1, OSBPL5, OXSM, P3H2, PAFAH2, PALB2, PAQR7, PARP1, PAWR, PCMTD1, PDK4, PDPN, PDZD8, PFDN2, PGRMC2,
PHF1, PHF10, PHF14, PINK1, PJVK, PLAGL1, PLCH2, PLOD1, POLDIP2, POLRMT, POP5, POPDC1, PPARGC1B, PPP1R13L, PPP1R14C, PPP1R9B, PPRC1, PRCD, PRDM2, PRDM4, PREPL, PRKDC, PRMT3, PRMT7, PRRC2A,
PRXL2A, PSCA, PSMG2, PTAR1, PTBP1, PUM2, PURA, QARS1, RAB5C, RACK1, RAN, RCAN3, REXO2, RGS2, RGS9BP, RHBDF2, RING1, RNASE4, RPL18A, RPL38, RPL7, RPS24, RPS28, RPS6KA1, RPS6KB2,
RUSC2, RUSF1, S100A4, SAA2, SACK1A, SAFB, SAFB2, SBDS, SCAP, SCNN1A, SCOC, SCPEP1, SDC1, SEC14L1, SEC14L2, SENP2, SEPTIN7, SERPINB5, SERPINE1, SH2D3A, SHLD3, SHMT2, SIRT5, SKIC3, SKIDA1,
SLC16A9, SLC18B1, SLC22A23, SLC2A5, SLC30A9, SLC35A4, SLC35A5, SLC35E1, SLC35G1, SLC7A5, SMAD4, SNAI2, SNCG, SNRPN, SNX19, SNX9, SOD2, SORBS3, SORCS3, SORL1, SQSTM1, SREBF1, ST6GALNAC2, STAG3, STAMBPL1,
STAT2, STPG1, SUN1, SYT8, TAC4, TAOK1, TCEA3, TCTA, TENT5B, TFB1M, TFCP2L1, TFEB, TGFBI, TGM5, TIMP3, TINAGL1, TINCR, TKT, TLE5, TLL1, TM4SF1, TM9SF3, TMC5, TMCO4, TMEM123,
TMEM161B, TMEM41A, TMEM43, TMEM9B, TMOD2, TMUB1, TNFAIP2, TNFSF12, TNNC1, TNPO2, TNS2, TNS4, TOB1, TP53I3, TP53INP1, TPR, TPRA1, TRA2A, TRADD, TRIM25, TRIM29, TRIM38, TRIM52, TRIM6-TRIM34, TRNP1,
TSHZ1, TSPAN14, TSSK3, TTC5, TTLL3, TXNRD1, TYSND1, UBAP2L, UBASH3B, UBE2D3, UBE2Z, UBE4A, UBR4, UHMK1, UNC119, UPK2, UQCRB, UTP20, UTRN, VAT1, VEGFC, VIM, VSIR, VSTM2L, WASHC2C,
WBP2, WDR83OS, WDTC1, WEE1, WNK1, XPO7, YTHDF3, ZBTB16, ZBTB22, ZBTB44, ZC2HC1A, ZDHHC5, ZMIZ1, ZMYM2, ZNF175, ZNF280D, ZNF318, ZNF333, ZNF37A, ZNF385A, ZNF436, ZNF488, ZNF579, ZNF587, ZNF627,
ZNF787, ZNF805, ZNF850, ZNF862, ZRANB1

Decreased expression (831):
MRGBP, LRRC8D, ST6GALNAC4, FA2H, PIGO, SERBP1, NDUFB11, STK35, CALM1, KCNK15, HCFC1, RNF40, BSPRY, JOSD1, EEIG2, IRF2BP2, CNPPD1, KRT19, UBOX5, SNX27, CALML5, LPCAT1, HNRNPH2, TXLNG, PDXK,
LRRFIP1, RXRA, ABHD12, ESF1, PADI3, CCDC137, PDHA1, DDX3X, MYO5A, DNLZ, IRS1, SF3B4, HIVEP3, ARMCX6, GFRA1, SPCS2, ZBTB42, OLFM1, NKAIN1, RPLP2, ARSD, YBX1, POLA1, SYTL5, NDUFB1,
GRIK3, PARN, RPL36A-HNRNPH2, KYNU, MAPRE1, MIGA2, MED14, VWA1, ISCA1, SRSF6, SRSF9, LRRC8C, HEYL, SECISBP2, CMPK1, XPA, TLE1, ARPC5L, PTPRA, BBLN, RPS21, CAPN7, SYCP2, CBX7, PSMB4,
JADE3, ZNF691, TGIF2, TEX10, MYBL2, OFD1, PSMD4, MUTYH, AAMP, PLAGL2, RPL36A, H1-0, CHD6, KLF4, PDAP1, ISG15, SCAF1, RABGGTB, TBC1D10A, WDR5, ANKRD13C, ASXL1, GET1, CEPT1, RPF1,
PRNP, CLK3, PSMD6, RALGAPB, KDM5B, UCK1, RFX5, DYNLRB1, PPCS, DNAJC5, TSC22D1, RAB22A, GTF2B, DNAJC25-GNG10, RABL6, RIMS3, TRMT2B, PPIH, BTF3L4, MSL1, CCDC78, SMDT1, ARMCX3, ZMYND12, FNBP4,
ZDHHC12, MAGOHB, PRMT6, ZFP69B, ZZZ3, RPL7A, PCK2, RBBP7, SMAP2, PRPF38A, FLNA, CEP78, OGFR, CHAMP1, MRPL37, MED27, VAV3, SLC7A2, GNAQ, GMEB1, PLCG1, RGS3, PPP1R26, STRIP1, SIL1,
ZNF684, RALY, ZNF195, BCCIP, MPL, MIER1, STKLD1, SVBP, REXO4, MYO5C, TMEM167B, NDUFAF4, HILPDA, GTPBP1, FUT8, SNAPC4, PTPN12, BCOR, CSK, DDX20, FZR1, EVI5, BCAS4, ATP5MC3, LRRC47,
SARS1, ALG6, ARID3B, BTBD6, WDR77, SIVA1, ATP1B1, ZFYVE9, DCTPP1, UBE2G2, PPP2R5C, BMPR2, FUBP1, ABHD14B, YWHAB, FAM110A, LMX1B, DUSP4, HMGN1, PRICKLE2, WBP11, PER3, ZNF217, SLC25A25, TCEAL1,
CDC25B, TXNDC12, ZYG11B, TSTD1, GAK, ASL, NIPSNAP1, AK4, BZW1, RLF, TTC39A, ST6GALNAC6, U2AF1, SLC38A9, EHMT2, PHKA2, AP1S1, CDC50B, TCEA2, SPTLC2, PTMA, MACF1, GATA3, TYW3, IDNK,
GNAI3, FBP1, CERCAM, RIMKLA, CRYZ, RAP1A, COA7, GMPPA, PARS2, NCAM2, MAPKAP1, BCAS3, EPS15, IFT25, GPHRA, URM1, AMMECR1, MTG2, PDE4DIP, ABITRAM, AIF1L, LAMTOR5, HECTD3, ID2, ALG13,
PLPP3, LNPEP, ARPC1B, EIF1AD, EID1, HNRNPA3, CC2D1B, PERM1, GPNMB, CAMK2G, INIP, PMEPA1, DXO, SOD1, HIPK1, SH3BGRL, GPSM2, FASTK, USP1, KRT8, SSBP3, SMPD4, ANKS6, BNIP3, DHX36,
LDOC1, SELENBP1, CDKN2C, ANKEF1, ITPA, MRPS26, KYAT3, PRKCA, TSC1, EIF2B3, COL12A1, HDHD3, SLC25A15, LCLAT1, ABCA2, MAVS, SLX9, NFYC, FAF1, SNX5, UQCR10, CYB5R5, LSM5, STX6, CTNNBIP1,
XIAP, MARCKSL1, STK25, RGMB, ITGB5, LRRC41, SART1, MANEAL, DDRGK1, GSTM4, ATP5ME, DEPDC1, TPBG, DNM1, NUP210L, SLC6A14, FNDC5, CPT2, TSLIG3B, MED28, EEF1A2, SLC25A29, BMP5, DDAH1, RIOK2,
MED18, GPBP1L1, DNAJC25, IL13RA1, PIGT, MUC5B, SULT2B1, NACC2, SLC25A24, ATXN7L2, WARS1, PSME2, KIF3B, PCSK6, ATP6AP2, SORT1, JUN, PPDPF, GNG12, GADD45A, CYB561D1, POFUT1, CYP20A1, TMEM269, NASP,
PHF19, AMIGO1, NELFE, TFF1, CTPS2, RAI1, DFFB, RAB5IF, DRAM2, PRPF38B, PRPF4, RPS29, TUG1, QNG1, ORC5, MBOAT7, PCSK1N, SLC19A1, TDRKH, RAB11A, MORF4L2, LRSAM1, PEDS1, S100A10, GAPVD1,
NDUFAF1, FOXJ3, ADRM1, IFNAR1, ZNF687, COL9A2, WDR47, GDI2, TMSB4X, PATJ, KRT18, TOMM22, DOCK7, NCOA3, RSL1D1, NBPF19, ELAPOR1, VAV2, RAD23B, POLE3, SCAMP2, HOOK1, SKA2, ATG9A, ENTR1,
ZSWIM5, DNAJC6, TCEAL4, ITPRID2, GATD3, ALAS1, SNRPB, WWP2, BRWD1, AURKA, ATP9A, RFXANK, RBM10, AUH, MREG, GIPC1, MRPL55, SYTL2, TUFT1, OGFOD2, GPC1, BANF1, AKNAD1, UCKL1, DDX17,
HSPA9, POMGNT1, FGFRL1, MCM7, RIMS4, MAMDC4, NBPF6, CNOT9, ZHX3, TMEM141, PARD6B, FPGS, NRDC, PDK3, NUBP2, TANK, PCNX4, PSMD14, MRM2, AHSA1, UBE2A, SELENOW, MEAF6, MED22, UCP2,
RAD54L, EXO5, SLC37A1, TMEM69, NR2F2, POLR3GL, KTI12, PSMA5, TRIM14, RASGRP1, SGPP1, SEC61B, SLC2A1, TMEM184B, BCAP29, BCL2L11, SRSF11, MAST2, RTN3, EIF2S3, CEBPB, ZNF367, EBNA1BP2, ANKRD18B, SH3BP5,
ATIC, XBP1, DDX24, TTC4, NRAS, LOXL1, MLPH, PUS7, WNK2, DUS4L, SAMM50, DHCR24, TMEM127, NBPF26, RAB9A, PPP6C, RSBN1, VAMP8, HTATSF1, REPS2, MRTFB, TBC1D13, DIAPH2, CITED4, CHMP4B,
AP1S3, NELFCD, IDH2, RPS27, CACNG4, RPN2, PRXL2C, ODF2, PTPN3, COL18A1, PPP1R7, GPSM1, KLC1, TNFAIP8L2-SCNM1, PGK1, SMAD3, UQCRH, S100A13, CTPS1, MRPL30, NEK6, SNW1, SH3KBP1, TENT5A, PKN2,
CUL4B, SLC9A7, RNF11, NFATC2, HPCA, NCOR1, UPK3BL1, ATPAF1, SPTSSB, NBPF10, EDC3, TESK2, TMED10, TRAPPC2, SH3GLB2, WLS, RPL37A, MRPL50, NBPF4, ENDOG, GNAS, LRP8, TM9SF4, EFCAB14, EMP2,
CASK, TMEM205, NAA35, USP11, MKNK1, PIK3R3, CDKN1B, DR1, LRRC8B, AMPD2, ZYG11A, ZNF512B, TMEM35B, RPL5, IAH1, NDUFB9, KDM4A, GABRD, ZRANB2, RPL39, STIL, HDLBP, TRNT1, USP33, TMEM164,
NME4, SOS2, NPEPL1, CDC7, HABP4, IER5, SULF2, CHD1, AKR1A1, NXNL2, SLX4IP, TPD52L2, GBP2, SELENOF, RBMXL1, SEMA4D, GREB1, GALNT12, CACFD1, LEPROT, VHL, ADISSP, ATP5MJ, PSRC1, SLC25A5,
SLC2A8, SF3B1, RFC3, ZC3H7B, C1orf210, TTF1, GSTM3, C1orf159, SYMPK, ZER1, MORN1, YIPF1, GRIPAP1, NSUN4, AGMAT, ATP5PF, TOMM34, SPOPL, RPAP2, C5, NDUFA1, MRPL9, TOE1, NGRN, SLC75A1,
SCAI, ZBED1, MAGED1, ZNF395, LAMC3, DNTTIP2, OSBPL9, PPT1, DCLRE1B, SAMD11, DEXI, FKTN, PPIE, RAP2C, TMEM125, TRIM33, ZBTB12, H2AC20, YWHAH, MTMR3, NAIF1, ZNF644, VAPB, RPS6KA3, BRD3OS,
IKBKG, ZNG1B, POLR3H, AHCYL1, HPDL, RBP7, RPS17, SURF6, BCAP31, ATP5PB, GTPBP10, IL17RB, FOXA1, SLC71A1, PSMF1, CENPB, PLP2, RAVER2, SMPDL3B, ACP6, MOB3C, RNF223, NANS, BCL9, PRRT1B,
THBS1, CLMN, CZIB, LOC102724560, SNRPD3, TMEM54, EEIG1, ZNF326, FGGY, CCR5AS, GTF3C5, COL5A1, SCNN1D, PABPC1L, PTPRF, PTBP2, NOTCH2NLB, MRPS2, HYPK, STOML2, RUVBL1, ABL1, TACSTD2, NPNT, TFAP2C,
PLXND1, TPD52, NDC1, FIRRM, PRDM16, ARPP19, VPS72, CLEC16A, MTA3, RBM18, TRIB3, AP1S2, S100A9, TFF3, KLHDC10, TPD52L1, UBA1, CXXC5, PRPF6, MFAP2, CLCC1, DYNC2I2, TASOR2, H2AJ, SSX2IP,
UROD, NPTXR, PKP4, LRRC40, TSPAN1, MGP, GTF3C4, ZC3H12A, NBPF14, STXBP3, ASCC2, ULK3, FIBCD1, CGN, CACHD1, DYRK1A, MAX, ZMPSTE24, NUCKS1, PBX3, ATP5PO, LMO4, DENND2D, VCPKMT, CBX6,
RRP9, MMEL1, SLC39A10, RNASE7, AKT1, RNF168, BOLA1, NCBP1, TTLL10, MAOB, CELSR2, TEDC1, NDUFV3, AP4B1, PREX1, EPB41L4B, MSANTD3, PDE8A, TCEANC2, RPL29, APOOL, SLC35D1, SCMH1, KLHL27, ITGB3BP,
PIGK, CYP2J2, SLC44A1, TET2, GNG5, KCNQ4, C1orf174, APPBP2, HENMT1, LRRC42, FOXO6, OSTC, FKBP1A, ATRN, TBL1X, H4C15, NELFA, GADD45G, FPGT, MMACHC, TMEM59, BMP7, MID1IP1, CHMP6, GMPS,
DHFR, PHTF1, EVL, CSNK2B, RBCK1, SLC25A6, EGFL7, CLDN3, CDK16, ZNF736, DNAL4, ADCK1, NDUFA6, UBE2E3, COPG1, POGZ, CSDE1, JAK1, SCN1B, TPM1, OMA1, NDUFA8, PRDX1, ST3GAL3, DPM1,
HM13, IFI27L1, RTF2, DYNLT3, SSR4, PI4KB
